# LJP007 MCF7 24H-BIX-02189-10

Organism: Homo sapiens
Source: Enrichr library LINCS L1000 Chem Pert
Set type: genes differentially expressed after treatment with a drug or compound
Resource: https://clue.io/

Up-regulated or higher (80):
- ABLIM1 (actin binding LIM protein 1)
- ADIRF (adipogenesis regulatory factor)
- APLP2 (amyloid beta precursor like protein 2)
- AQP3 (aquaporin 3 (Gill blood group))
- ARHGEF6 (Rac/Cdc42 guanine nucleotide exchange factor 6)
- ASNS (asparagine synthetase (glutamine-hydrolyzing))
- ASS1 (argininosuccinate synthase 1)
- BASP1 (brain abundant membrane attached signal protein 1)
- BCL3 (BCL3 transcription coactivator)
- CADM1 (cell adhesion molecule 1)
- CAPN1 (calpain 1)
- CAST (calpastatin)
- CCNG2 (cyclin G2)
- CD24 (CD24 molecule)
- CD55 (CD55 molecule (Cromer blood group))
- CDH1 (cadherin 1)
- CHGB (chromogranin B)
- CLDN1 (claudin 1)
- COL11A1 (collagen type XI alpha 1 chain)
- COMT (catechol-O-methyltransferase)
- CRIP2 (cysteine rich protein 2)
- CRKL (CRK like proto-oncogene, adaptor protein)
- CRYAB (crystallin alpha B)
- CXCL13 (C-X-C motif chemokine ligand 13)
- CYP1A1 (cytochrome P450 family 1 subfamily A member 1)
- CYP4B1 (cytochrome P450 family 4 subfamily B member 1)
- DDIT4 (DNA damage inducible transcript 4)
- DEFB1 (defensin beta 1)
- DHCR24 (24-dehydrocholesterol reductase)
- DUSP1 (dual specificity phosphatase 1)
- EDEM1 (ER degradation enhancing alpha-mannosidase like protein 1)
- EPHX1 (epoxide hydrolase 1)
- ERBB2 (erb-b2 receptor tyrosine kinase 2)
- ESYT1 (extended synaptotagmin 1)
- F13A1 (coagulation factor XIII A chain)
- FADS1 (fatty acid desaturase 1)
- HACD1 (3-hydroxyacyl-CoA dehydratase 1)
- IGFBP2 (insulin like growth factor binding protein 2)
- IGFBP4 (insulin like growth factor binding protein 4)
- IRS2 (insulin receptor substrate 2)
- KRT7 (keratin 7)
- LGR5 (leucine rich repeat containing G protein-coupled receptor 5)
- MGST3 (microsomal glutathione S-transferase 3)
- MME (membrane metalloendopeptidase)
- MSLN (mesothelin)
- MTCL1 (microtubule crosslinking factor 1)
- MUC1 (mucin 1, cell surface associated)
- NEBL (nebulette)
- NEFL (neurofilament light chain)
- NNMT (nicotinamide N-methyltransferase)
- NR4A2 (nuclear receptor subfamily 4 group A member 2)
- NUPR1 (nuclear protein 1, transcriptional regulator)
- PHLDA2 (pleckstrin homology like domain family A member 2)
- PHYH (phytanoyl-CoA 2-hydroxylase)
- PLCB4 (phospholipase C beta 4)
- PPP3CA (protein phosphatase 3 catalytic subunit alpha)
- PTP4A1 (protein tyrosine phosphatase 4A1)
- PVALB (parvalbumin)
- PYGL (glycogen phosphorylase L)
- RBM15B (RNA binding motif protein 15B)
- RPS4Y1 (ribosomal protein S4 Y-linked 1)
- S100A4 (S100 calcium binding protein A4)
- SAMD4A (sterile alpha motif domain containing 4A)
- SCD (stearoyl-CoA desaturase)
- SCNN1A (sodium channel epithelial 1 subunit alpha)
- SDC4 (syndecan 4)
- SERINC5 (serine incorporator 5)
- SHOC2 (SHOC2 leucine rich repeat scaffold protein)
- SLC38A1 (solute carrier family 38 member 1)
- SPINT2 (serine peptidase inhibitor, Kunitz type 2)
- TACSTD2 (tumor associated calcium signal transducer 2)
- TCIM (transcriptional and immune response regulator)
- TGM2 (transglutaminase 2)
- THBS1 (thrombospondin 1)
- TPD52L1 (TPD52 like 1)
- TRIM2 (tripartite motif containing 2)
- TRIM8 (tripartite motif containing 8)
- VSNL1 (visinin like 1)
- WFDC2 (WAP four-disulfide core domain 2)
- ZMYM2 (zinc finger MYM-type containing 2)

Down-regulated or lower (43):
ADM AFP AKR1B10 AZGP1 BTG3 CCDC86 CCND2 CDC20 COL1A2 FAR2 FLRT2 FOXG1 GJA1 GPC3 HTRA1 IFI44 IFRD2 JCHAIN KCTD12 KYNU LPAR6 MBNL2 MECOM MRTO4 MSX1
POLE2 PRKCD PSRC1 PWP1 REEP1 SCG5 SELENOP SIRT3 SLC16A1 SLC16A3 SPINK1 THBS2 TMEM158 TOMM34 UBR7 VGLL4 VNN1 XIST
